H-7
Homo sapiens, DSigDB

Evidence: expression signature from Connectivity Map microarrays

Down in MCF7 cells (1332):
STK17B, TOP2A, CEBPG, ZNF277, CKS2, GPATCH8, GTF3C4, ITPKC, ID3, PHIP, SGK1, TAF7, PDCL, RIOX1, PALB2, PDGFA, KIF18A, EIF4A2, IRX5, SPDYE2, ZSCAN32, B3GNT2, ZBTB43, BAG3, ZNF200,
EXOSC4, SRSF4, SMG8, ANKZF1, TOPORS, ZNF573, RBBP6, ATAD2B, ERCC6L, CHST15, EBLN2, TBP, SETDB1, AVPI1, TYW2, IFRD1, TGFBR2, NOTCH1, ING1, OSR2, MSX2, CEP152, ZNF146, MPHOSPH10, PRPF39,
RAP2B, PUM2, PIAS4, DDX28, SLC25A16, FCF1, ARHGAP12, ZNF324, SPEN, BACH1, E4F1, TSSK2, BICRAL, TMEM115, SNORD58C, ALMS1, TLK2, ZNF195, CTTN, POLD3, GRHL2, GADD45B, HAUS3, HINFP, ZMYM5,
HIVEP1, HSF2, FAM53C, GIGYF2, PRKD2, SLC38A2, CENPC, ZNF410, CREBZF, DDIT4, PEX13, ZNF14, TANC2, CLK4, ZNF302, MIR1248, MED17, ZNF180, ACVR1B, LIPT1, UBE2O, ZBTB11, DUSP11, CAMSAP1, CCNA2,
SNORD10, CLP1, JARID2, MAPK7, SPRED2, RGPD5, ZCCHC8, HSPA1A, CITED2, DNAAF2, PRDM4, METTL3, RGS16, BTBD3, AKAP11, MTF1, AKAP9, FOXO3, ELF1, RAB9A, AKAP8, GFOD2, MOB4, DR1, RNF146,
PRRC2C, TBCC, SUOX, NPAT, HIC2, FNBP1L, DUSP5, STK10, NKAPD1, CDC42EP4, NBPF10, HNRNPD, BCL10, C1orf216, FADD, SNW1, IRX4, ZNF189, SETD1A, SPATA2, SECISBP2L, TRIM24, BRF2, HOXC6, RAPGEF6,
PLEKHA5, SIN3B, DDX31, DCP1A, INTS5, GTF2B, ZBTB24, FLAD1, JRKL, BRCA2, KLF10, EFNA1, EXO1, UBR2, SNAPC1, GAPVD1, SS18L1, MAST3, PHOSPHO2-KLHL23, RWDD2A, RNGTT, SMAD4, SIRT1, XPC, ANKRD36B,
ZBED4, PPP1R13B, RABGGTB, MROH7, FAAP24, RBM7, ZNF184, RIOK2, PRRG1, SNORD45B, SEL1L2, PEX11B, SLC5A3, CDK13, LUC7L3, NIPBL, WDFY3, PATZ1, PPM1D, ANKRD46, KLHL24, DPF2, MBD4, TRAF5, CCDC59,
LONRF1, LOC100505991, GTF2H2B, SNORA73A, ZNF518A, GTSE1, ID1, FBXO11, NUDT4, ATG101, MIOS, LIMK2, TOB1, SNORA70, SETD1B, WDR37, PLK2, GEMIN4, PRDM2, ZNF322, OSER1, LARP4B, SLC61A1, KBTBD2, GINS3,
EIF5, ZNF3, ACVR2A, ZNF165, BICD1, MZT2B, BRD2, MAML1, RPL17-C18orf32, NBPF15, CASP8AP2, PER2, BTN2A1, ZNF764, PLEKHF2, EGR3, LOC101060363, MIER2, ZFP36L1, SNAPC4, SNRK, RRS1, SNORA81, ATP5MF-PTCD1, MIS12,
ZNF443, SMIM14, SGMS1, ZXDC, BRINP3, SOS2, ANKRD17, TRIO, TOR1AIP2, SNORD19B, MAP3K9, DUSP2, TRAPPC10, FZD5, DCLRE1C, CEP76, IER5, SEMA4C, POM121C, ARHGAP29, CCNE1, RFC4, MAGI1, CEBPD, PUM1,
MGA, WIPF2, CBLB, AGAP4, PITPNB, OXR1, CRKL, LOC100506403, PRPF38B, NFYB, WDCP, PARP2, GUSBP9, BRWD1, RGPD4, DNAJC17, UTP14C, MED6, ABL1, CSRNP2, CNOT4, SIRT7, RUFY3, FAM50B, CEBPZ,
PGF, MPPED2, PTCH1, SRSF7, KDM4A, AMBRA1, CCZ1B, IER2, VEGFA, BMP4, ZNF24, ZNF22, DENND4C, FBXO34, PPAN, PIK3R3, SOCS5, ZNF142, SLC30A1, HEXA, HERC2P2, ZNF140, ZNF432, KLF9, ASF1A,
DLX2, BTAF1, SENP3, GIN1, SNORD96A, KRIT1, MRPS30, KAT6A, SAXO6, CDK17, ZBTB10, RPP38, CLK3, DUSP8, MAPKAPK5-AS1, DCLRE1B, MYC, OVOL2, CPSF7, RUFY2, MTPAP, AREG, THAP10, EIF4ENIF1, GTF2E1,
KLF11, SMAD7, ARID5B, SOX13, TMEM63A, RBM4B, PTPMT1, NPIPB5, SERTAD2, ZC3H12A, TRIM62, KHDC4, RNF111, MEF2A, CDYL, ASTE1, MCM3AP-AS1, ZNF839, DBT, POP7, IMP3, TPRA1, CDC42EP2, DYRK2, SNORD58A,
PDCD6, MAT2A, CDC25A, SETD5, ZNHIT6, MSH6, DCAF7, ZNF638, ZNF638-IT1, PPP1R15A, CDK8, IER3, SNORA63, RBM48, RNF4, RAPGEF2, DUSP1, NR2F2, LMCD1, PEX14, AKAP17A, ZNF174, CRTC3, MIS18BP1, CNOT2, ZFX,
TGIF2, ALKBH1, CEP170, PPP1R8, PAWR, ZCCHC14, TAF5, SUV39H1, C1orf174, LOC101060389, H2AJ, ZCCHC10, AMOTL2, QRICH1, CLUHP3, IFIT5, NFIL3, SPIN2A, COX20, ABRAXAS2, MCL1, CEP350, JUNB, CCN1, TUFT1,
THAP7, GOLGA8B, IRS1, ZNF692, NPY1R, UTP3, METTL4, RANBP6, SLC19A2, FJX1, NBPF11, CYREN, ZCCHC2, TENT4A, ZNF263, ERF, OBI1, RPL37A, USP34, KCNMB3, ASPM, SLC25A36, MYNN, GGA3, NOP2,
S100PBP, JMJD6, MYB, PPP1R3D, EXOC7, ZNF75D, GNL3, KANK1, GPALPP1, CENPF, PAPOLG, KLF5, FZD1, KLHL9, NXT1, CSNK1A1, DOP1A, RIPK1, GCC1, METTL18, HILPDA, RNF113A, RGPD8, WDR47, ANGEL2,
ORC5, TRIM13, ARHGAP32, STIL, SETMAR, ZNF500, ZNF551, NAA16, PELI1, AGAP5, ZNF217, NDUFAF4, RGPD3, BRD1, KRCC1, KDM4B, ID4, TRPS1, MARS1, YTHDF1, RUNX1, PPRC1, AXIN1, KDM5B, KIF23,
THBD, TSSC4, FOXC1, TBK1, HECA, SOX4, SUSD6, HSPE1-MOB4, ELF3, DDX39B, N4BP1, EIF4EBP3, SYNJ1, TUBGCP3, NFE2L2, TAF4, ZNF274, INTS15, ARID1A, CGRRF1, ARMCX1, MTERF3, HSPA1B, GOLGA4, ZNF473,
NOP16, DNMBP, PGRMC2, SNHG3, E2F6, HOXC13, TSPYL5, DFFB, PLK4, MAFF, ZNF394, CAMTA1, MRM3, RGS17, SLC35E1, ATF7IP2, FEM1B, TRMT1L, TRIB1, BARD1, FOXA1, BTG1, LOC101060581, ZHX2, FZD7,
GNE, TFIP11, PPAN-P2RY11, C2orf42, PRMT2IP, PMS1, NFKBIA, RPP14, SYNJ2, MBTD1, RNFT1, USPL1, SNORD84, ARF6, RSBN1, RBM34, CEP68, SPATA2L, PDE4C, MICAL3, KLHL21, PLGLB2, KLHL23, RND3, MTERF1,
TGIF1, JUND, ZNF26, BICRA, PKM, BCOR, TPTE, KDM6A, ARMCX3, JMJD1C, IST1, TXNIP, THAP1, CHTOP, TAOK2, ZNF44, ZNF133, SON, ETAA1, TTK, MACIR, SMA4, TANK, HEXIM1, ZNF85,
BLZF1, KNOP1, MID1IP1, TASOR2, VANGL1, DKK1, DNAJC16, YEATS2, CHERP, PRR15L, HERPUD1, CLK1, KLHL20, ST3GAL2, ZNF696, C11orf68, TNFAIP8, ATXN7L3B, AMD1, PRPF3, NDST2, ZMYND8, STRN3, ZFP64, PGAP1,
BRIX1, ZNF623, NOL8, WDR43, REV1, REL, AHI1, PTCD1, NET1, NSUN3, SETD2, BORA, BBS10, NAT1, ZC3H4, EDRF1, ZFTA, PNRC2, SART3, EED, ZIC1, FBXL5, RBM4, SDHAF1, RIPK4,
ZNF672, EPHB3, SF1, TBCCD1, PCBP2, MED13, NBPF12, FBXL12, TBC1D31, TFAP2C, ZDHHC17, KATNA1, ANKRD49, TRIM26, NBPF7P, PHF3, LOC101060181, SAC3D1, TRAF2, LOC729966, NEDD9, PRKRIP1, DDX17, SESN1, RRP8,
NEIL3, TMCC1, SAV1, IVNS1ABP, SNORA21, GATA6, NRF1, CFDP1, HSD17B7, LCMT2, FIP1L1, KLF4, NBPF9, TIMM22, FBXO28, ID2, MTF2, NFYA, CNOT8, LOC613037, THAP9-AS1, ZGPAT, ZNF562, RNF25, ZNF8,
CLN8, CREBBP, TROAP, DTL, RBM25, KIFC1, SENP5, TOP3A, TIPARP, ZNF557, SEC24B, TRIP11, QTRT2, TMF1, TRIM52, NOAZFP, CSTF2T, PIKFYVE, AKIP1, MGAT2, ZNF611, NBPF8, ATP5F1C, N4BP2L2, ARHGEF3,
CCNL1, RBM15, DIP2A, ZNF239, LRCH3, TMEM39A, TOB2, COIL, TUT7, RAD54B, NKRF, APBB2, RNF138, TSLIG2, PHLPP2, SOCS6, ARID4B, WEE1, XBP1, THAP3, TP53BP2, ZBTB3, SNORD95, EEF1AKMT3, FAM222B,
TBC1D3C, MSANTD2, ZNF282, MLH3, KCTD2, VPS37C, DNTTIP2, GATA2, MYLIP, TENT5A, PNN, ATG14, SNORA48, CDCA4, CREB1, CHD9, KIF18B, SCAI, FOSL2, CENPA, LOC100287590, UGCG, SNRNP35, FBXW11, CSTF1,
LRRC37A3, NUAK2, NIF3L1, ING3, TRAF4, ZC3H13, HMGXB4, RPL10, ZKSCAN4, TLE1, MTCL2, HEATR6, MAU2, DTWD1, NRIP1, ZNF160, LOC100653061, KAT6B, GOLGA8A, RPRD2, BMS1P1, ARID4A, NDEL1, EMSY, BCL3,
THAP11, ZNF668, UBC, MTHFSD, PPM1B, DBF4, MAP1S, POM121, ADNP2, TEFM, BMPR1A, RSRC2, NUP210, PCF11, NAV2, RANBP10, TBC1D12, SNORA67, FASTKD3, SFSWAP, NCK1, TSC22D2, FEM1C, PMAIP1, USP6,
ZNF318, JADE1, PLGLA, RPL23, PEX12, ZFAND5, HCG18, PFKFB3, NPIPB4, GTF2IRD1, POLR3F, PTRH2, BRPF1, ANKLE2, RFWD3, RPUSD2, RESF1, HOXA5, FBXO46, SP3, RARA, FASTKD5, SCYL3, PRCC, LIN37,
BMS1P4, FRAT2, ZKSCAN5, LOC101060321, TRIM33, CCNT2, ARIH1, BTG2, CHD8, HDHD3, NUDT4B, RACK1, POLR1C, NRBF2, PIAS1, ZNF143, PHF21A, RANBP2, TRIM32, NACC2, KMT2A, WAPL, MEIS1, RREB1, PNISR,
TBPL1, PIK3R1, INAVA, FOXD1, PPP1R10, ZFC3H1, AMIGO2, AUNIP, MBIP, ZSCAN16, ZNF629, ESF1, GMEB2, CEBPA, POGZ, SNORD45C, BAG5, FBXL14, BOLA1, MSL2, WDR5B, APPBP2, LOC100506639, ZNF211, RNF34,
ADNP, SNORD58B, HSPBAP1, PCGF1, ESS2, GPRC5C, LEMD3, TMEM131L, C6orf47, RBM12B, STAM, FBXO42, RCHY1, EGR1, MTCL1, PLGLB1, PHLPP1, FOXJ3, MIR1257, SLC25A44, WDR74, SS18L2, BRAP, ZNF84, TRA2B,
BCAR3, PPP1R12A, TOPBP1, RBM39, BIN3, OFD1, KLHL26, PUS3, DLC1, KLF6, USP1, RMI1, EIF2AK3, FBXO5, IPPK, POLQ, PDZRN3, CHD1, NDC80, CEBPB, TLE4, IP6K1, BAZ1A, FNBP4, CDK7,
PIGC, NUP153, KDM3A, ZNF202, ZFYVE26, ZNF721, TMEM177, POGK, RBM5, SHB, ZBED8, VPS37B, CSPP1, TCF20, PELO, ZNF124, EFNA4, USP15, MIR943, ZNF281, SNORD2, STARD13, MED23, NFAT5, EIF4A1,
SETX, TACC2, CCNG2, UTP25, TOGARAM1, MAVS, FUT9, DOLK, TBX2, ZNF587, FAM193A, AKAP10, MCM9, SHROOM2, TMEM11, MROH7-TTC4, UBE2G1, GREB1, ZZZ3, ZNF45, RGS12, ZBTB40, GTF2H2, MVB12B, PCNX1,
MORC3, KAT7, TTLL4, CBFA2T3, RIF1, TOE1, NT5C1B-RDH14, NAA38, SOCS2, ARK2N, SGF29, E2F8, TOMM70, PPIA, NGDN, TSC22D1, CHSY1, EPHA4, RAB20, MTMR3, BRD8, CDT1, GEMIN6, KIAA0513, TBC1D3,
TAF1D, CDR2, QRSL1, MRFAP1L1, APC, IRF2, CLK2, ASXL1, TLE3, RBM23, PLAGL2, SWAP70, VEZF1, AGAP10P, SIAH2, GON4L, PHF20, SPATA7, LDLR, INSIG1, NBPF1, SIAH1, ISG20L2, EP300, RSRP1,
SMAD3, ZNF768, TFAP2A, CCNE2, DIDO1, YTHDF2, SKIC8, TTC4, PHLDA1, MIEF1, ASB6, MED7, KMT5B, SNORA4, GGNBP2, ELMO2, ANKRD12, TBC1D3P1-DHX40P1, CCNF, BCL6, NOTCH2NLA, ARMC7, ZC3H7B, ATF7IP, ARHGEF7,
ZNF292, ATP6V1G2-DDX39B, TRA2A, ELF2, NPIPB11, CDKN2C, MAFB, HES1, GPATCH2, KBTBD4, PEX11A, JUN, LRIF1, PGS1, ZBTB35, NCOA3, VDR, INTS6, SCO2, HERC2P9, MED18, ATXN7, LGR4, ZNF654, SNIP1,
ZNF107, AURKA, IP6K2, AGAP9, VAV3, SIK3, AGAP11, MRPS31, ACBD3, ZFP36L2, SLF2, SYTL2, NUP62, CISH, ENC1, TBC1D3F, BHLHE40, EFNB2, LINC00921, YTHDF3, NPIPB3, DYRK1A, GABPB1, REST, TAF1A,
RNMT, HNRNPA1, DNAJB9, GATA3, SAP30, GADD45A, SCAF8, CBLL1, ZNF248, RNF216, SERTAD3, ZMYM2, OXSM, GPATCH1, MARCHF7, CTCF, ZNF280D, MOGS, HJURP, MON1B, CBX4, SOX9, PRDX2, CDC7, APAF1,
PPWD1, FUT4, TCF7L2, KANSL2, SIK1, RPL17, TBC1D30, FNIP1, BLM, MNT, XRCC2, ZFP36, RAP1GAP2, TUBD1, GDF15, RNF19B, TRIM27, ANKHD1-EIF4EBP3, ZNF587B, ZBTB7A, CROCCP2, ZNF408, TBC1D3H, TTI2, SLC35F6,
AHCTF1, PNRC1, ZNF7, MAMLD1, TMPO, TNFRSF10B, POP1, FANCF, WBP4, FOXK2, NUP42, RCL1, KIF16B, ZNF430, UBXN7, SMURF2, USP6NL, CHST10, MRM2, KIN, KIAA0485, ABT1, ARMCX5, LOC100272216, ENTPD1-AS1,
SNORD45A, FKBPL, TIMM9, PTPRF, ZNF273, YTHDC1, CDKN2AIP, ZBED5, NELFA, RSF1, NR2C1, TRAF3IP2, MAP4K3, TGS1, CARD8, ZNF267, RCOR1, CHD7, ST3GAL1, ARL4A, CWC25, POLG2, RBM22, RAD9A, LOC100630923,
GLCE, ZSCAN9, C10orf88, CALHM2, BPTF, WSB1, MKRN2, ZMYM1, BAZ2B, ZNF451, THUMPD1, SMAD1, TMEM51, TSKU, RLF, MEPCE, CTC-338M12.4, KIAA0232, DDIT3, GPR37, SUN1, BANP, ZMIZ1, TAF5L, CDKN1B,
MOAP1, AKAP1, IFNGR1, USP32P2, STAG3L1, RMND1, LRIG2, CLDN4, RNF139, UVRAG, ZNF710, PAXBP1, TNFRSF1A, CHIC2, HNRNPL, ARHGEF10L, ZNF148, BAZ1B, JADE2, TMEM186, ZNF232, MRTFB, CSNK1D, NGLY1, GUSBP3,
COA7, ZNF337, MAD2L1BP, BLCAP, ZNF574, FZD2, BYSL, KDM2A, BAMBI, PUS1, TLK1, GARRE1, STC2, HPS6, CXCR4, SLC25A12, ING2, ZBTB5, ADO, ZNF23, PPP4R3A, ICE1, KIF2A, UMPS, CASKIN2,
FBXO38, CBFA2T2, PTBP2, ZNF266, RDH14, NUFIP1, TTF1, CLDN3, RHOB, E2F3, STK17A, SRSF11, SPIN2B, FUT1, TRIB3, NBPF14, RGPD6, ZBTB1, RNF103, DNAJB1, AKAP13, CENPE, ZBTB48, TEX10, DNAJC2,
RASGRP1, DUSP4, ZNF12, YRDC, KLHDC10, ANKHD1

Up in MCF7 cells (63):
UBE2N, PRB1, ST6GALNAC4, ARPC4, PRKAR2A, IGKC, CLSPN, UCP2, TNP2, PEA15, FKBP1A, TFPI, PRKAR2B, ACACA, NIPSNAP1, ESR1, LHPP, PLEK2, ALS2CL, CRABP1, TPP1, IGK, KRT13, TLE5, MTMR2,
SERPINA3, MMP24OS, S100A8, IL13RA1, HCFC1R1, SSR3, DUT, DESI1, NF2, ANK3, DENND1A, CGA, API5, PTPRA, MGLL, ERG28, PRAF2, COMMD10, TFPI2, PREPL, PLEKHB1, NPR1, MICAL2, CEACAM6, YKT6,
ARHGDIA, GLRX3, NRSN2, RABAC1, APOD, PGM1, TMED2, PRB3, BCL2L11, EIF5A, LOXL2, OLFML3, SORD

Down in PC3 cells (1361):
AAR2, ABHD6, ABI3BP, ABL1, ABRAXAS2, ABT1, ACBD3, ACTR5, ACVR1B, ACVR2A, ADAMTS1, ADM, ADNP, ADNP2, ADO, ADRB2, AFG2B, AFTPH, AGAP10P, AGAP11, AGAP4, AGAP5, AGAP6, AGAP7P, AGAP9,
AHCTF1, AHDC1, AHR, AIMP2, AIRIM, AKAP1, AKAP10, AKAP8, AKAP9, ALAS1, ALKBH1, ALMS1, AMD1, AMIGO2, AMOTL2, ANGEL2, ANKHD1, ANKHD1-EIF4EBP3, ANKLE2, ANKRD12, ANKRD17, ANKRD36B, ANKRD46, ANKRD49, APC,
APEX2, APPBP2, AREG, ARF6, ARHGAP12, ARHGAP29, ARHGAP32, ARHGEF2, ARHGEF3, ARHGEF7, ARID1A, ARID4A, ARID4B, ARID5B, ARIH1, ARL4A, ARL4C, ARMC7, ASAP1-IT1, ASB6, ASF1A, ASPM, ASTE1, ASXL1, ATF4,
ATF7IP, ATG101, ATP5F1C, ATP5MF-PTCD1, ATP6V1G2-DDX39B, ATP8B1, ATXN2, ATXN7, ATXN7L3B, AUNIP, AURKA, AVL9, AVPI1, BACH1, BAG2, BAG3, BAG5, BAMBI, BANP, BAZ1A, BAZ2B, BCAR3, BCL10, BCL6, BCL7A,
BCOR, BDNF, BFAR, BHLHE41, BICD1, BICRAL, BIK, BIN3, BLCAP, BLM, BMS1P1, BMS1P4, BNIP1, BORA, BPTF, BRAP, BRD1, BRD2, BRD8, BRF2, BRIX1, BRPF1, BTAF1, BTG1, BTN2A1,
BTN2A2, BYSL, C10orf88, C11orf68, C12orf43, C1orf116, C1orf216, C2CD2, C2orf42, C3orf52, C7orf25, CAMSAP2, CAPN2, CAPRIN2, CARD10, CASKIN2, CASP3, CASP8, CASP8AP2, CBFA2T2, CBLB, CBR3, CCDC51, CCN1, CCN2,
CCNA2, CCNE1, CCNE2, CCNF, CCNL1, CCNT2, CD44, CD58, CDC25A, CDC25B, CDC37L1, CDC42EP2, CDC42EP3, CDC42EP4, CDC42SE1, CDC5L, CDC6, CDC7, CDCA4, CDCA8, CDK1, CDK13, CDK17, CDK7, CDK8,
CDKN1B, CDKN2AIP, CDR2, CDV3, CDYL, CEBPB, CEBPD, CEBPG, CEBPZ, CENPA, CENPC, CENPF, CEP152, CEP350, CEP72, CEP76, CFDP1, CGRRF1, CHD1, CHD8, CHD9, CHERP, CHIC2, CHST10, CHST15,
CHST3, CHST7, CHSY1, CIAPIN1, CITED2, CKS2, CLDN4, CLK1, CLK4, CLP1, CLPX, CNOT2, CNOT4, CNOT8, COA7, COIL, COX20, CPSF7, CREB1, CREBBP, CREBZF, CRKL, CROCCP2, CRTC3, CSNK1D,
CSPP1, CSRNP2, CSRNP3, CSTF1, CSTF2T, CTCF, CUL1, CUL3, CWC25, CYREN, CYTH2, DAB2, DAXX, DBF4, DBF4B, DCAF13, DCAF4, DCLRE1B, DCLRE1C, DCP1A, DCUN1D4, DDIT3, DDIT4, DDX17, DDX28,
DDX31, DDX39B, DDX42, DDX50, DFFB, DGKD, DHX32, DIDO1, DKK1, DLG5, DLGAP4, DLX2, DNA2, DNAAF2, DNAJB1, DNAJB9, DNAJC16, DNAJC2, DNMBP, DNMT3B, DNTTIP2, DOLK, DPF2, DR1, DTL,
DUSP1, DUSP11, DUSP4, DUSP5, DUSP6, DUSP7, DYNC1LI1, DYRK1A, DYRK2, E2F3, E2F5, E2F6, E2F8, EAPP, EDRF1, EED, EFNA1, EFNA4, EFNB2, EIF2AK3, EIF2B4, EIF4A1, EIF4EBP3, EIF4ENIF1, EIF5,
ELF1, ELF2, ELF4, ELMO2, EMSY, ENC1, EP300, EPHA2, EPHB3, EPM2AIP1, EPN3, EPOR, ERCC6L, ESPL1, ESS2, ETAA1, ETS2, EXO1, EXOG, EXOSC4, EXPH5, F2RL1, FADD, FAM117A, FAM13A,
FAM193A, FAM53C, FANCF, FASTKD2, FASTKD3, FASTKD5, FBXL12, FBXL14, FBXL18, FBXL5, FBXO11, FBXO28, FBXO34, FBXO38, FBXO42, FBXO5, FBXW12, FEM1B, FEM1C, FEN1, FICD, FIP1L1, FJX1, FKBP15, FKBPL,
FLAD1, FNBP4, FNIP1, FOSL1, FOSL2, FOXA1, FOXA2, FOXC1, FOXD1, FOXJ2, FOXJ3, FOXK2, FOXO3, FRAT2, FST, FUT4, FZD2, FZD4, FZD5, FZD7, FZD8, G0S2, GABPB1, GADD45A, GADD45B,
GAPVD1, GARRE1, GATA2, GATA3, GBX2, GCC1, GCLC, GCLM, GEM, GEMIN2, GEMIN4, GEMIN6, GGA3, GGNBP2, GIGYF2, GIN1, GINS3, GJB3, GMEB2, GMNN, GNE, GNL3, GOLGA4, GOLPH3, GON4L,
GPATCH1, GPER1, GPN2, GPR37, GPR87, GPRC5C, GRAMD1B, GRAMD2B, GRHL2, GSPT2, GTF2B, GTF2E1, GTF2H2B, GTF2IRD1, GTF3C4, GTPBP2, GTPBP4, GUSBP3, GUSBP9, HAS2, HAUS3, HBEGF, HBP1, HCFC2, HEATR6,
HERPUD1, HES1, HEXIM1, HEY1, HILPDA, HINFP, HIVEP1, HIVEP2, HJURP, HLX, HMGCR, HMGXB4, HMOX1, HNRNPA1, HNRNPD, HOXA11, HOXA5, HOXB6, HOXC6, HRH1, HSD17B7, HSF2, HSPA1A, HSPA1B, HSPA2,
HSPA8, HSPBAP1, HSPE1-MOB4, ICE1, ID1, ID2, ID3, IER2, IER3, IER5, IFIT1, IFIT5, IFNGR1, IFRD1, IL1B, IL4R, IMP3, INAVA, ING1, ING2, ING3, INHBA, INPP1, INSIG1, INTS12,
INTS15, INTS5, INTS6, INTS7, IP6K1, IP6K2, IPPK, IQCJ-SCHIP1, IRF2, IRF9, IRS1, IRS2, ISG20L2, IST1, ITSN2, JADE1, JADE2, JAG1, JMJD1C, JMJD4, JMJD6, JRK, JRKL, JUN, KANK1,
KANSL2, KAT5, KAT6A, KAT6B, KAT7, KATNA1, KBTBD2, KBTBD4, KCNN4, KCTD2, KCTD7, KDM2A, KDM3A, KDM4A, KDM4B, KDM4D, KDM5B, KDM6A, KEAP1, KHDC4, KHNYN, KIAA0232, KIAA0485, KIAA0753, KIF16B,
KIF18A, KIF18B, KIF20B, KIF23, KIF2A, KIFC1, KIN, KLF11, KLF4, KLF5, KLHL18, KLHL20, KLHL21, KLHL26, KLHL9, KMT2A, KMT5B, KRCC1, KRI1, LAMB3, LARP4B, LARP6, LCMT2, LDLR, LEMD3,
LGR4, LIF, LIN37, LINC00921, LIPT1, LOC100272216, LOC100505991, LOC100506403, LOC100506639, LOC100630923, LOC100653061, LOC101060181, LOC101060363, LOC101060521, LOC101060581, LOC613037, LOC729966, LPAR1, LPAR2, LPAR6, LRCH3, LRIF1, LRIG2, LRRC37A3, LRRC42,
LRRC47, LRRC8E, LUZP1, MACIR, MAD2L1BP, MAFF, MAGEF1, MAK16, MAML1, MAMLD1, MAP1S, MAP3K14, MAP3K4, MAP3K9, MAP4K3, MAP7D1, MAPK7, MAPKAPK5-AS1, MARCHF7, MARK3, MAT2A, MAU2, MAVS, MBD4, MCL1,
MCM10, MECOM, MED13, MED17, MED23, MED4, MED6, MED7, MED8, MEF2C, MEIS2, MEPCE, METTL13, METTL18, METTL4, MFAP1, MGA, MGAT2, MID1IP1, MIEF1, MIOS, MIR1257, MIR22, MIR22HG, MIR943,
MIS12, MKNK1, MKRN2, MLH3, MNT, MOAP1, MOB4, MOGS, MORC3, MPHOSPH10, MPHOSPH8, MRFAP1L1, MRM3, MROH7, MROH7-TTC4, MRPL15, MRPL46, MRPS30, MRPS31, MRTFB, MSANTD2, MSH6, MSL2, MSX1, MTCL1,
MTERF1, MTERF3, MTF1, MTF2, MTMR3, MTSS1, MTUS1, MUL1, MYC, MYNN, MZT2B, N4BP1, N4BP2L2, NAA38, NACC2, NAT1, NAT9, NAV2, NBPF1, NBPF10, NBPF11, NBPF12, NBPF14, NBPF15, NBPF7P,
NBPF8, NBPF9, NCAPH, NCK1, NCOA3, NCOA6, NDC80, NDEL1, NDST2, NDUFAF4, NEDD9, NEIL3, NEK2, NELFA, NET1, NFE2L2, NFIL3, NFKBIA, NFYA, NGDN, NGLY1, NIF3L1, NIPBL, NKAPD1, NKRF,
NOAZFP, NOP16, NOP2, NOTCH2NLA, NPAT, NPIPB11, NPIPB3, NPIPB4, NPIPB5, NR2C1, NR2F2, NR3C1, NR3C2, NRBF2, NRF1, NRIP1, NSUN3, NT5C1B-RDH14, NUDT4, NUDT4B, NUFIP1, NUP153, NUP42, NUP50, NUP62,
NXF1, NXT1, OBI1, OFD1, ORC2, ORC5, OSBP, OSBPL11, OSER1, OXSM, P2RY2, PAFAH1B1, PAK6, PALB2, PALMD, PANK2, PANK3, PAPOLG, PARD3, PARP2, PATZ1, PAX6, PAXBP1, PAXIP1, PCBP2,
PCF11, PCGF1, PCNX1, PDCD10, PDCD6, PDE4C, PDGFA, PDP1, PELI1, PELO, PER2, PEX11A, PEX11B, PEX12, PEX13, PEX14, PFKFB3, PGF, PGS1, PHC2, PHF20, PHF3, PHLDA1, PHLPP1, PI4K2A,
PIAS1, PIAS4, PIGA, PIGC, PIK3R3, PIKFYVE, PISD, PITPNB, PKM, PLAA, PLAGL2, PLCL2, PLCXD1, PLEKHA5, PLEKHF2, PLEKHG3, PLK1, PLK2, PLK4, PMP22, PMS1, PNN, PNRC2, POGK, POGZ,
POLD3, POLG2, POLQ, POLR1C, POLR1D, POLR1G, POLR3C, POLR3E, POLR3F, POP1, POP7, PPAN, PPAN-P2RY11, PPARG, PPFIBP1, PPIA, PPM1B, PPM1D, PPP1R10, PPP1R12A, PPP1R13B, PPP1R3D, PPP1R8, PPP2R2A, PPP4R3A,
PPRC1, PPWD1, PRCC, PRDM10, PRDM2, PRDM4, PRDX2, PRKAA1, PRKAB1, PRKRIP1, PRMT2IP, PROSER1, PRPF3, PRUNE1, PSMA2, PSRC1, PTCD1, PTGER4, PTPMT1, PTPN3, PTRH2, PUDP, PUM1, PUM2, PURA,
PUS1, PUS3, PXDC1, QRICH1, QTRT2, RAB20, RAB9A, RABGEF1, RABGGTB, RACK1, RAD1, RAD54B, RAD9A, RANBP2, RANBP6, RAP2B, RAPGEF2, RAPGEF6, RBBP6, RBM12B, RBM15, RBM22, RBM23, RBM25, RBM34,
RBM38, RBM39, RBM4, RBM48, RBM4B, RBM5, RBM7, RCHY1, RCL1, RCOR1, RDH14, RESF1, REV1, REV3L, REXO4, RFC4, RFWD3, RGL1, RGPD3, RGPD4, RGPD5, RGPD6, RGPD8, RGS2, RHOB,
RHOBTB1, RIF1, RIN2, RIOK2, RIOX1, RIT1, RLF, RMI1, RND3, RNF103, RNF111, RNF113A, RNF139, RNF19B, RNF220, RNF24, RNF25, RNF34, RNF4, RNF8, RNMT, RPL10, RPL17, RPL17-C18orf32, RPL28,
RPL37A, RPP14, RPP38, RPUSD2, RREB1, RRP8, RRS1, RSBN1, RSF1, RSRC2, RSRP1, RUBCN, RUFY2, RUFY3, RUNX1, RUNX1-IT1, S100PBP, SAC3D1, SAFB, SALL2, SAP130, SAP30, SART3, SASH1, SAXO6,
SCAF8, SCHIP1, SCO2, SCYL3, SDHAF1, SEC22A, SEC24B, SECISBP2L, SEL1L2, SEMA4C, SENP5, SERTAD2, SETD1B, SETD2, SETD5, SETDB1, SETX, SF1, SFSWAP, SGK1, SGMS1, SHB, SHLD2, SHOC2, SIAH1,
SIAH2, SIK1, SIK2, SIK3, SIM2, SIN3B, SIRT1, SIRT7, SIX2, SLBP, SLC19A2, SLC20A1, SLC25A12, SLC25A16, SLC25A37, SLC25A44, SLC35E1, SLC35F6, SLC38A2, SLC61A1, SLF2, SMAD1, SMAD3, SMAD4, SMC4,
SMG8, SNAI2, SNAPC4, SNIP1, SNORA48, SNORA67, SNORA70, SNORD10, SNORD14C, SNORD14D, SNORD19B, SNORD45A, SNORD45B, SNORD45C, SNORD58A, SNORD58B, SNORD58C, SNORD84, SNORD95, SNORD96A, SNRK, SNRNP35, SNW1, SNX11, SNX4,
SOCS2, SOCS5, SOCS6, SON, SOS1, SOS2, SOWAHC, SOX13, SOX4, SOX9, SPATA2, SPATA2L, SPDYE2, SPECC1L, SPEN, SPHK1, SPOUT1, SPRED2, SPRY1, SPRY2, SPRY4, SQLE, SRC, SRSF4, SRSF7,
SS18L1, SS18L2, SSH1, ST3GAL1, ST3GAL6, STAG3L1, STAM, STARD13, STC2, STIL, STK17A, STRN3, STX18, STX3, SUOX, SUPT20H, SUSD6, SUV39H1, SWAP70, SYBU, SYNJ1, SYNJ2, SYNRG, TACC2, TACO1,
TAF11, TAF1A, TAF1D, TAF4, TAF5, TAF5L, TAF7, TAF9, TANK, TBC1D12, TBC1D31, TBCC, TBCCD1, TBK1, TBP, TBPL1, TBX3, TCF7L2, TDG, TECPR2, TEFM, TENT4A, TENT5A, TERF2, TEX10,
TFAP2A, TFAP2C, TFIP11, TGDS, TGIF1, TGIF2, TGS1, THAP1, THAP10, THAP11, THAP3, THUMPD1, TICAM1, TIMM22, TIMM9, TIPARP, TIPIN, TLE1, TLK1, TLK2, TMEM11, TMEM115, TMEM131L, TMEM177, TMEM186,
TMEM223, TMEM39A, TMEM51, TMEM70, TMPO, TNFAIP8, TNFRSF12A, TNFRSF1A, TOB1, TOB2, TOE1, TOGARAM1, TOMM70, TOP3A, TOPBP1, TP53BP2, TRA2A, TRAF3IP2, TRAF4, TRAM2, TRAPPC10, TRAPPC2, TRIB1, TRIB2, TRIB3,
TRIM13, TRIM16, TRIM21, TRIM24, TRIM26, TRIM27, TRIM32, TRIM33, TRIM38, TRIM52, TRIM68, TROAP, TRPS1, TSC22D1, TSC22D2, TSEN2, TSKU, TSLIG2, TSPYL5, TSSC4, TSSK2, TTC17, TTC4, TTF1, TTI1,
TTI2, TTK, TTLL4, TTLL5, TUBD1, TUFT1, TUSC2, TUT4, TUT7, TWIST1, TWNK, TXNIP, TYW2, UBAP1, UBE2G1, UBE2O, UBIAD1, UBR2, UIMC1, UMPS, UNC50, URB2, URGCP, USP1, USP34,
USPL1, UTP14A, UTP14C, UTP25, UTP3, UVRAG, VANGL1, VCPKMT, VDR, VEGFC, VEZF1, VIPAS39, VPS33B, VPS37B, VPS37C, VPS72, VRK3, WAC, WAPL, WBP1L, WBP4, WDCP, WDR26, WDR37, WDR43,
WDR47, WDR5B, WDR74, WEE1, WIPF2, WSB1, WT1, WWTR1, XBP1, XKR8, XPC, XYLT2, YARS2, YEATS2, YRDC, YTHDC1, YTHDF1, YTHDF2, ZBED5, ZBED8, ZBTB1, ZBTB10, ZBTB11, ZBTB24, ZBTB35,
ZBTB44, ZBTB48, ZBTB5, ZC2HC1A, ZC3H13, ZC3H14, ZC3H3, ZC3H4, ZC3H7B, ZCCHC10, ZCCHC14, ZCCHC2, ZCCHC24, ZCCHC8, ZFAND5, ZFC3H1, ZFHX4, ZFP36L1, ZFP36L2, ZFP64, ZFTA, ZFX, ZFYVE26, ZHX2, ZKSCAN4,
ZKSCAN5, ZMIZ1, ZMYM1, ZMYM2, ZMYND8, ZNF12, ZNF133, ZNF134, ZNF14, ZNF142, ZNF143, ZNF146, ZNF148, ZNF16, ZNF160, ZNF165, ZNF175, ZNF184, ZNF189, ZNF195, ZNF20, ZNF200, ZNF202, ZNF211, ZNF212,
ZNF217, ZNF22, ZNF23, ZNF232, ZNF239, ZNF24, ZNF248, ZNF250, ZNF263, ZNF264, ZNF266, ZNF274, ZNF281, ZNF282, ZNF292, ZNF3, ZNF302, ZNF304, ZNF318, ZNF322, ZNF324, ZNF329, ZNF34, ZNF35, ZNF365,
ZNF394, ZNF408, ZNF410, ZNF419, ZNF430, ZNF44, ZNF443, ZNF45, ZNF451, ZNF468, ZNF473, ZNF500, ZNF512B, ZNF551, ZNF557, ZNF586, ZNF587, ZNF611, ZNF623, ZNF625-ZNF20, ZNF638, ZNF638-IT1, ZNF654, ZNF665, ZNF668, ZNF672,
ZNF692, ZNF696, ZNF7, ZNF721, ZNF8, ZNF85, ZSCAN16, ZSCAN32, ZSCAN9, ZZZ3

Up in PC3 cells (55):
- KRT6A (keratin 6A)
- EMC1 (ER membrane protein complex subunit 1)
- GAL (galanin and GMAP prepropeptide)
- MAOA (monoamine oxidase A)
- EFEMP1 (EGF-like fibulin extracellular matrix protein 1)
- TGFBI (transforming growth factor beta induced)
- SSX1 (SSX family member 1)
- H3C7 (H3 clustered histone 7)
- NCALD (neurocalcin delta)
- GLRX3 (glutaredoxin 3)
- IL1RAP (interleukin 1 receptor accessory protein)
- H2BC5 (H2B clustered histone 5)
- RPL23 (ribosomal protein L23)
- SNORA21 (small nucleolar RNA, H/ACA box 21)
- IL13RA2 (interleukin 13 receptor subunit alpha 2)
- LOC100996756 (uncharacterized LOC100996756)
- ARPC4 (actin related protein 2/3 complex subunit 4)
- KCNMA1 (potassium calcium-activated channel subfamily M alpha 1)
- APP (amyloid beta precursor protein)
- H2BC10 (H2B clustered histone 10)
- BBLN (bublin coiled coil protein)
- H2AC8 (H2A clustered histone 8)
- NCS1 (neuronal calcium sensor 1)
- MB (myoglobin)
- H2BC7 (H2B clustered histone 7)
- MIR196B (microRNA 196b)
- H2BC8 (H2B clustered histone 8)
- H2AC13 (H2A clustered histone 13)
- H2AC12 (H2A clustered histone 12)
- H2BC4 (H2B clustered histone 4)
- H2BC9 (H2B clustered histone 9)
- ATRN (attractin)
- H2AC15 (H2A clustered histone 15)
- MYL9 (myosin light chain 9)
- H2BC6 (H2B clustered histone 6)
- IGFBP3 (insulin like growth factor binding protein 3)
- AXL (AXL receptor tyrosine kinase)
- YKT6 (YKT6 vesicular SNARE protein)
- AP2B1 (adaptor related protein complex 2 subunit beta 1)
- FKBP11 (FKBP prolyl isomerase 11)
- MCM4 (minichromosome maintenance complex component 4)
- PAQR6 (progestin and adipoQ receptor family member 6)
- AGMAT (agmatinase (putative))
- H2AC11 (H2A clustered histone 11)
- KLK6 (kallikrein related peptidase 6)
- H2AC14 (H2A clustered histone 14)
- H2AC16 (H2A clustered histone 16)
- H3C10 (H3 clustered histone 10)
- H2AC4 (H2A clustered histone 4)
- HOXA9 (homeobox A9)
- H2AC17 (H2A clustered histone 17)
- MACROH2A1 (macroH2A.1 histone)
- HOXA10-HOXA9 (HOXA10-HOXA9 readthrough)
- RC3H2 (ring finger and CCCH-type domains 2)
- PDAP1 (PDGFA associated protein 1)
